Organism: Homo sapiens
Source: Harmonizome dataset NIBR DRUG-seq U2OS MoA Box Gene Expression Profiles
Set type: drug perturbation
Association: gene-drug perturbation associations by differential expression of gene following drug perturbation
Measurement: gene expression by RNA-seq

Increased expression (62):
HSPB1, KRT81, KRT18, FES, SERPINE1, MTHFD1, KRT17, FDXR, OXLD1, IER3, PRPF19, PMEPA1, CDC20, BOP1, RBM10, ARL2, NT5C, AKR1A1, RSL1D1, NAT14, POLR2E, NDUFAF8, SNRPB, TAGLN, ATOX1,
C19orf33, DTYMK, TIMM44, UBB, BBC3, EIF3G, SRMS, CNN2, MYL2, NDUFB7, EIF5AL1, NDUFB10, PYCR1, ACTR1B, SDF2L1, MECR, LMNA, STIP1, ARFGAP1, TGM2, ARFRP1, NDUFAF3, E2F4, P4HB, UCP2,
PUS1, TRMT112, TIMM17B, TOMM40, THADA, CD70, HSPA1A, AP2S1, BAG6, SLC1A5, CDPF1, MBOAT7

Decreased expression (73):
EIF1B, RRM2, STMN1, SAAL1, BNIP3, CENPN, UBE2T, CEP76, DHRS2, PUM2, SETDB1, CPA4, PDHB, RPS12, SLC25A5, SDHD, UBE2S, CASP2, FDFT1, RASSF2, SIKE1, ATRX, RTL6, RNF213, BTG3,
RASA4B, UBE2E1, TMEM33, CDK7, MCMBP, VIM, WTAP, PLAA, SEC24B, QSER1, TXNDC9, RPS20, GNB4, CHSY1, TMSB15B, NQO1, COXFA4, AK1, SLC25A36, RBMXL1, CNN3, YPEL5, C1QBP, CD47, SRSF2,
NUP42, EIF4E, RCHY1, DESI2, SPNS1, LIMD1, UTP20, PCBD2, RBX1, HMBOX1, ATP5PB, SH3BGRL, RNF115, SLAIN2, SCOC, OLA1, RPS24, CCND2, CWC25, NEIL1, IL15, CFAP20, CSRNP2

Set: AC-47-YZ27_0.1uM
Dose=0.1uM, (2~{S})-4-methyl-1-[5-(3-methyl-2~{H}-indazol-5-yl)pyridin-3-yl]oxy-pentan-2-amine, CDC-like kinase-2 inhibitors targeting CLK2 (Novartis, 69918127)
Link: https://pubchem.ncbi.nlm.nih.gov/compound/69918127
